Organism: Homo sapiens
Source: Harmonizome dataset CM4AI KOLF21J CRISPRi Gene Perturbation Atlas
Set type: gene perturbation
Association: gene-gene perturbation associations by differential expression of gene A following perturbation of gene B
Measurement: gene expression by RNA-seq

Increased expression (235):
CLDN9, CLEC12A, DNAJC5B, CARD16, ZSCAN5B, COLEC10, SLC26A4, NPPB, ZNF208, THAP10, MUC6, PCDHB1, NAPSA, RHOXF2B, IFIT2, OR1F1, RAB44, TAS2R39, FPR3, FPR2, FAM3D, COL19A1, PIGZ, LAPTM5, FOLR1,
UPB1, CASP5, TCHH, PCDH8, KCNIP3, SLC28A3, TRIM41, SPINK14, MUC21, FAM216B, PTGS2, ASGR2, SP6, MYL2, B3GALT2, C3orf22, NRAP, TKTL1, KCNJ9, PAX3, HSD3B2, DIRAS2, TNFSF10, GFI1, THRSP,
SFTPD, NOTUM, NMUR2, FAM90A12, RTL5, CRACDL, TTLL13, GRAMD2B, DDC, PCDHGA9, MCHR2, ST6GALNAC2, TRAPPC3L, PLN, FRG2C, NFILZ, PPDPFL, SPMIP1, SAXO5, SPEGNB, PRR20G, LITAFD, EXOC1L, C1orf232, GNG5B,
SERTM2, EZHIP, ARMH2, STX11, FMOD, PKD2L1, S100B, CDSN, FOXI2, EXOC3L1, GDF10, TFEC, ADGRG1, DMBX1, SIM2, MSX2, DSG1, MS4A13, C6, RSPH4A, APOBEC3A, TRIM31, ASB9, XKRX, LY6H,
KCND3, SRP72, CSAG3, SOAT2, BEST3, CLDN2, LIMS3, RETNLB, DPRX, PKHD1L1, GOLGA6D, FAM209A, SERPINA5, IL40, IL11, TEKT5, KCNS1, CSTA, MYF6, CSF3R, IHH, RUFY4, ANKRD62, FCN3, DYTN,
MORC1, NPIPB15, NPPA, THBD, C8orf89, EGR2, RBBP8NL, POU4F1, IL20, ARHGAP40, DKK1, CNGB1, ZNF835, GCNT3, HLA-DQB1, ITGAX, NYX, CYTH4, MDGA1, SPATA9, CHRNA2, SAMD5, CHIT1, MESP1, TH,
AGAP3, SYNGR4, DMRTB1, NUTM2D, GAD2, MEIG1, MMP12, RNASE6, CTRB2, LOXL4, MRGPRX3, RAB7B, C2CD2L, OR5A1, OR14A2, CD33, R3HDML, RBP4, ZNF648, OR51A4, MMP10, ANXA8, RXRG, ISLR2, CLCNKB,
ALLC, C5orf46, IFNE, GABRG3, ANKRD30B, GAD1, ERAP2, PADI4, GPD1, ADAM21, MID2, SMYD5, RHOB, FGF4, AKAP14, PCDHA6, ARPC2, ZNF496, NAIF1, HNRNPA0, EXOSC8, HSPA1L, INHA, RGS22, NFE2,
AIFM3, RTN4RL2, RGS5, CYB5R1, VARS2, ABRAXAS1, TEX9, HMBOX1, ARHGEF39, TIMM8A, CPSF4L, RAB19, ZNF397, STX2, PDK3, RAPGEF1, PUDP, NCAN, MYO18A, CDADC1, KLHDC8B, RUMY2, LRATD2, SYT4, DAG1,
CLPP, TMEM161A, MAP2K6, LYRM2, DTWD2, LRRC41, RBIS, GPR137, MRPL23, SLC35C1

Decreased expression (100):
SHPK A1CF MTTP PRAP1 MTDH SCN2A ZNF492 PSMA6 SPTBN5 ITGBL1 SEMG1 SLCO1C1 PTGES C16orf54 TDRD1 KCNE1 SLC9C2 GYPE CORO7 CAPS TMC2 SYCP3 LMO1 OR10A2 PMP22
PLBD1 C6orf163 SVOP LRRC14 GPR83 CD70 B9D2 ZMYM5 RYK CLEC4A PLCD4 LOXHD1 VN1R1 FLACC1 DDTL FBXO40 CRYBB3 SCARA5 NRM ERAS GOLGA6B TLE2 C10orf67 GGACT KLRF1
BHLHA15 FGF20 COL8A1 BTN1A1 PROM2 FITM2 TSHR IL6R TRAK1 MRPS23 CHRNA3 EZH1 IKBIP HPSE NDUFA12 UBA52 LIME1 EHMT1 BAG6 GTF3C6 NSFL1C CA3 CCK CEP63 HDHD3
ZNF444 OGT FAU MEN1 SLCO6A1 CNTN4 ZDHHC24 ASIC1 CDC42 APAF1 TMA7 BASP1 TSPAN31 CLDN10 GPRASP3 KLHDC4 SPDYE21 OSBPL7 SH2D3C CCNH TSPAN9 B4GALT5 CRIPT TAF1D CEBPG

Set: RFX6
regulatory factor X, 6. The nuclear protein encoded by this gene is a member of the regulatory factor X (RFX) family of transcription factors. Studies in mice suggest that this gene is specifically required for the differentiation of islet cells for the production of insulin, but not for the differentiation of pancreatic polypeptide-producing cells. It regulates the transcription factors involved in beta-cell maturation and function, thus, restricting the expression of the beta-cell differentiation and specification genes. Mutations in this gene are associated with Mitchell-Riley syndrome, which is characterized by neonatal diabetes with pancreatic hypoplasia, duodenal and jejunal atresia, and gall bladder agenesis.[provided by RefSeq, Sep 2010] (NCBI Entrez Gene Database, 222546)
